Moclobemide
Homo sapiens, Enrichr library LINCS L1000 Chem Pert Consensus Sigs

Set type: genes differentially expressed after treatment with a drug or compound
Resource: https://maayanlab.cloud/sigcom-lincs/#/Download

Up-regulated or higher (248):
CLCA1, OSTF1, RUBCNL, MAP7, FGFR3, TPO, NRN1, CXCL6, DYNLL1, TMEM50B, SCYL3, GLA, TCTN3, CASP4, TTN, CXCL5, MAP3K5, ENC1, CRIP1, ETNPPL, HGD, SLC5A6, CA2, S1PR1, VAMP8,
HSPA8, SULF1, TSPAN5, TXN, ZIC1, ALOX5AP, CASP7, RBM34, CXCL1, XRCC5, SH3YL1, NCALD, S100A9, MEF2C, UNC13B, AREG, GLUD2, BCAP29, FKBP5, ATG3, MT1HL1, C9, S100P, KCNJ15, TARBP1,
CRIP2, MT1E, PTGES3, HBB, SLC2A10, GIMAP4, FCGR3B, CHP1, DAZAP2, DUSP6, NTRK2, FAM107A, BEX3, EDN3, SRSF1, CLDND1, MRPS16, DLX2, KLHL41, APOLD1, MARCKSL1, TAF12, CXCL2, SLC12A2, EMP2,
GOLT1B, MICB, PCSK1, BCL11A, NMRK1, DKK3, PTPRN2, CXCL8, STOML2, ATP5PD, LRP4, TAGLN2, GPR37, ZNF200, RNASET2, SLC2A3, RNF14, STEAP1, RMND1, DOCK9, PRKAA1, FANCG, ADI1, GGH, CXCL3,
MYO1B, ID3, AQP1, ABLIM1, NRCAM, SLN, HAT1, PLA2G2A, GRAMD1C, SELENOW, GFAP, FABP1, S100A8, SLC39A14, SLC15A2, SLC25A37, SLC1A1, MKNK1, PAPSS2, FABP7, EZR, CCNB1, CD59, HTATIP2, IFI6,
FAM111A, TPX2, MMP12, FCN3, STOM, GALNT10, PMP2, SCP2, SPC25, PDE4B, DUSP1, EAPP, ALDH7A1, GLUL, MLC1, IL32, ATF5, RAB14, GBP2, TCIM, FCGBP, OSER1, CCNF, CLEC2B, F2RL1,
RNASE1, AQP4, BIRC3, MYB, NRGN, TREM1, RARRES1, ATF6, IGFBP2, FGFR4, MYBPC1, FOXE1, NAMPT, PI3, XPO7, MT1F, SORD, MT1G, ADA, DDX60, PBK, TAF9B, HILPDA, NFIB, TPD52,
PKIA, EIF2S3, RGCC, SAT1, PTBP3, CD200, TMEM100, HSP90AA1, MT1H, CBX1, ECHDC2, DIO2, MCL1, OGA, PSMB4, TCN1, ADPRM, EIF5A, ATP1A1, SRGN, IL13RA2, RAD23B, IKZF1, DNAJA1, SLC4A4,
TMC5, REEP5, MT1M, KLF6, KDM3A, MELK, B2M, HAL, U2AF1, KCNJ16, STAT3, NT5E, CIB1, MMP1, GPM6A, CBR3, PTPRZ1, RHOB, MMP3, CD93, CAV2, MPZL2, SDC4, FERMT1, DSTN,
BCAT1, MTUS1, TNFRSF21, IFI27, SLC22A4, HOPX, CXCR2, PRPF4, TLR4, NMI, CFAP20, CH25H, CXADR, ACSL6, TTC19, ADD3, MT1X, POSTN, GRAMD2B, LMO4, KLF4, NNMT, CRYZL1

Down-regulated or lower (242):
STC2, VPREB3, EXT1, FABP4, ADH1B, FILIP1L, CCNB2, PIK3IP1, SEMA3C, LRPAP1, NEK9, TLN1, MEST, CYFIP2, L1CAM, KIAA0930, CA12, IDO1, TUBA3D, MN1, RETREG1, RBP4, HOXC6, FBLN1, SQLE,
G0S2, TEX2, AHNAK2, HACD1, CNPY3, PRKCB, AOC3, ASPH, PTGIS, C2CD5, ALDH1A2, GZMK, NVL, HSPB7, FST, TGFB1, MEIS2, DEGS1, BEX1, TGFBI, SEMA3B, AMIGO2, HMG20B, GPC3, OSBPL10,
TCTA, SYNE1, AKR1C1, ROBO1, CHAC1, TBC1D16, PEG10, CALR, EGFL6, NAV3, TBC1D9, DEPTOR, PTN, SVEP1, SYBU, SERPINB2, DPT, PITX1, CCDC69, PIM1, PCP4, SPON2, TIMM13, TIMP3, GPNMB,
WASHC4, PLEC, EFNA5, STK39, MBP, YTHDF1, NR3C1, UPF2, LRRC8D, DNAJC12, GLS, PPL, MFNG, PDGFC, BTBD2, PLEKHA5, LPIN1, P4HTM, SOS2, NFKBIE, ENPP2, AFP, PRSS8, GNA11, LPL,
NRIP1, GEM, STIMATE, ECHDC3, SMG7, FZD2, HCFC1R1, ADRB2, PAM, SIRT3, PLXNC1, RABAC1, CYC1, SMAD7, OPN3, SLC25A46, CYP1B1, KLHL21, GNAS, CTSZ, GPRC5B, CHRDL1, MATN2, ANGPTL2, SMTN,
CYP51A1, PLD3, MPPED2, GNAI1, MEIS1, ZNF629, LEP, CXCL12, SLC19A2, SETBP1, CCL19, ESR1, CLSTN2, SLIT3, CDC5L, TGFB1I1, ABCC5, POU2AF1, IRF4, FKBP14, SGCE, MS4A1, SLC29A1, CD1C, AKR1C2,
CXCL9, TNS3, PPP2R3A, MAP4K5, CIDEC, OSBPL8, SPAG16, WASF1, TMT1A, FADS1, PTGER3, ATP1B3, ERBB4, SELENOP, SNAI2, ADIPOQ, SFRP4, LGR4, LDOC1, ZFHX4, PLIN1, PDHX, FGL2, KRT14, TOX3,
IPO13, SLC7A8, CD81, AP3D1, DHDDS, PKN1, CILP, PDZRN3, DSE, NPY1R, ITGAE, SFRP1, PEG3, PPP1R1A, EXOSC4, RNH1, PRKCI, ZCCHC24, INPP5A, NPEPL1, PDE10A, RRS1, RTN1, AKR1C3, PMP22,
ITGB1BP1, EYA1, PKD2, PRKAR2B, CRISP3, KDM5D, PVALB, AKR1B1, WT1, SERPINF1, TM7SF2, HSPH1, DLC1, DCLK1, MAP2K2, OSR2, ARMCX1, MICAL1, MGAT4B, ASPN, MITF, DST, ACSL1, ALDH2, SERPINA5,
CRABP2, FRZB, CCR2, IARS2, GAL, ZMPSTE24, SRC, PTPN13, REC8, PLBD1, STAM, SGK1, AXL, LSP1, CD36, ANKRD11, TFRC
